# Changes Shsamd14-Infected R1 Fetal GSE68602 1

Organism: Mus musculus
Source: Enrichr library RNAseq Automatic GEO Signatures Mouse
Set type: genes differentially expressed between conditions of a GEO RNA-seq study

Up-regulated or higher (250):
Exoc6 Gm7336 Ankrd13b Pbrm1 Slc25a10 Rad51ap1 Prkar1a Utp6 H2bc24 Haus4 2310033P09Rik Clu Mylk Paqr4 Rgs12 Ttll1 Sgta Miga1 Zfhx2 Cab39l Ppbp Enpp4 Ago2 Sla Uqcc1
Tmem91 Serpina3b Slc25a4 Serpina3i Aoc3 Ccnd2 Tbxas1 Kdm5b Wdr55 Fyb1 Lrrc8d BC030867 Atg5 F2rl2 Wdtc1 Oxnad1 Mtap Irag1 Jade3 Katnal1 ADSS Tubb2a Slc43a1 Sos2 Gm20517
Elmod2 Kdelr3 Macroh2a1 Ccne1 Aqp1 Bak1 Rtf1 Nmnat2 Otulinl Tmem109 Slc48a1 Cramp1 Spred1 Crem Klhl2 Tmem135 Asrgl1 Dqx1 F5 Gcc1 Paqr9 Dhodh Phf19 Inhba Pcbp3
Paxip1 Nup153 Adsl Khdrbs3 F2rl3 Gucy1b1 Ptpre Scrib Gng7 Kifap3 Rab27b Cibar1 Ids Sppl2b Srsf9 Serpinb2 Gpd2 Ripor2 Il2rg Dpy30 Fzr1 Chst11 Vsig2 Guca1a Hbb-bs
Tmem79 Prxl2a Ube2d1 Olfm1 Ubash3a Rbm38 Fsd1l Cd59a Txn1 Rdh10 Cmpk2 Fam178b Col11a2 Abcg1 Nck2 Nsun3 Abhd12 Ube2d2a Msl3 Kcnj5 Fam117a Gm6158 Clec1b Ca1 Spast
1700123O20Rik Gm10221 Traf6 Dync1i2 Cpeb4 Timm10 Me1 Asb6 Rab1a Nudt11 Rbm12b2 Nfix Lig3 Ilrun Lin7c Nat14 Mmrn1 Mier2 Gm20605 Vamp3 Tomm5 Iqgap2 Ext2 Mavs Rpsa-ps10
Isca1 Hbq1b Cep57l1 GM42742 Tbxa2r Mgat4a Rnf14 Ccnj Slc44a1 Lpin2 Asf1a Nr4a1 Serinc3 Syt11 Fibp Zer1 Nedd4l Ctu2 Kctd5 Mib1 Cpsf4 Ptpn11 Katnbl1 Mgat4b Hdgf
Ufd1 Uhmk1 Stau2 Rpl10-ps3 Tmtc1 Prkag1 Il1rl1 Kpna3 Abcb7 Hemgn Gfer Dusp6 Tab1 Zcchc9 Tmcc2 Esco2 Pik3c2a Ehhadh Fbxw5 Treml1 Col20a1 Rhot2 RP23-281F13.1 Rnf167 Slc38a10
Pitpna Ddi2 Ttc7b Tmbim6 Llgl1 Sh3bgrl Hba-a2 Serpina3g Rnf10 Borcs5 Ephx2 Vps26a Tuba8 Hbb-bt Mbtd1 Vps37a Wdr90 Lmo2 E2f2 Ubash3b Src Pde3a Pja2 Schip1 Gm12070
Clspn Aldh1a1 Bpnt1 Gp5 Gm20683 Zfyve21 Calu Cd48 Slc22a5 Gm21244 Rpl10a-ps1 Lat Trbv13-2 Vps53 Runx3 Rnf144a Alox12 Nsmce4a Pf4 Ermp1 Gm12918 Rbl2 Eif5b Vwf Slamf1

Down-regulated or lower (250):
Lrrc58, Gipr, Gm15429, Eif5a2, Agrn, Ero1a, Foxh1, Myadm, Evi5, Atm, Aktip, Arid4a, Zfp729b, Tet1, Sgce, Tbk1, Echdc1, Msantd2, Strn3, Magt1, Gm7332, Nudcd2, Atp6ap1, Chmp5, Hebp1,
Lin28b, Samsn1, Baz2a, Zfp568, H1f0, Kbtbd8, Cul7, Thap2, Ptgr1, Gnpda1, Nadk2, Cep170, Gm14308, Vat1, Aqp3, Ccdc47, Rrm2, Gja1, Zfp808, Tmem68, Fam169a, Tob1, Slc19a2, Cgnl1, Il10rb,
Ahcyl2, Sh2d4a, Bach1, Ank, Tsg101, Mfap3, Cmtm6, Fbxo30, Flvcr1, Lgals1, Plod2, Tnrc6b, Muc6, Spred2, Pgm2, Ddit4, Peg10, Swt1, Chm, Rrm2b, Kat2b, Gm3604, Adk, Galc, Nkap,
Nckap1, Tead3, Usp22, Tmem14a, Nbeal1, Ykt6, Vwce, Radx, Sppl2a, Tob2, Zfp820, Pros1, Phtf2, Matn1, Acbd5, Calcrl, Stxbp3, Zfp46, Anpep, Rcn3, Mapkbp1, Atf5, Gstm5, Erh, Dck,
Pagr1a, Rbms1, Lrrc28, Zfp458, Cd2ap, Ctnna1, Ap1s3, Bmi1, Notch4, Ctsc, Zfp120, Mbtps2, Samd14, Hsd17b12, Ccdc50, Commd4, Pank3, N4bp2, Utp23, Pdlim5, Prrg4, Igf2r, Id1, Gm6139, Acsl6,
Itm2a, Osbpl1a, Ccdc102a, Mgarp, Crlf3, Jmjd1c, Tcf12, Smad5, Pnmt, Armcx5, Lman1, Lgals8, Prdm11, Arhgef25, Zfp760, Casc3, Btg2, Zfp944, Map4, Atxn7l3b, Zfp759, Nek6, Dennd4a, Flnb, Snx14,
Mov10, Zfp874b, Zfp729a, Cnot4, Rc3h2, Zfp65, Arl8b, Arrdc3, Ggta1, Adam9, Tmem170b, G2e3, Tmx3, Zfp994, Myo1g, Ccdc71l, Bdp1, Rbmx, Jkamp, Rbm12b1, Aplp2, Marchf6, Zfp973, Fcho2, Capza2,
Gnpnat1, Cdr2, Arln, Wnk4, Uba6, Brms1l, Papln, Uba3, Anxa2, Tmed5, Asah1, Smim1, Lrpap1, Zdhhc21, Rock2, Trpv2, Aldh3a2, Pgpep1, Mcam, D630023F18Rik, Adgrg5, Prkaa1, Patl2, Coxfa4l2, Ankrd13c,
Atp5mc2, Fam114a2, Wwp1, Lsm7, Cpne1, Dusp16, Efcab14, St6galnac3, Nme4, Gmfb, Tgfbr2, Atp2b4, Arpc1a, Zfp961, Atp1b1, Zfp943, Pdia2, Spef2, Tmem65, Tmem64, Lypla1, Smim33, Snap29, Golt1b, Pltp,
Eml4, Tmem123, Rab11a, Apol7b, mt-Atp8, Gm44126, Hycc1, 6030468B19Rik, Erp29, Mindy2, Zfp386, Mtx3, Zkscan8, Plekha3, Nipsnap2, Fat1, Zfp874a, 1110059E24Rik, P4ha2, Arhgef7, Gbe1, Twsg1, B2m, Tgm1, Utrn

Study: GSE68602
